Organism: Homo sapiens
Source: Harmonizome dataset LINCS L1000 CMAP Signatures of Differentially Expressed Genes for Small Molecules
Set type: small molecule perturbation
Association: gene-small molecule associations by differential expression of gene following small molecule perturbation
Measurement: gene expression by L1000 assay

Increased expression (33):
1060P11.3, CACYBP, MT1E, HSPH1, MT1H, BAG3, SATB1, HMOX1, TSPAN13, SFTPA2, DNAJC12, HSPA8, HBB, HSPD1, FABP7, IGKV4-1, IGHM, TPSB2, DNAJB1, SPP1, RGS2, MT1G, IGKC, RPS11, IGHD,
MS4A6A, TPSAB1, HSPE1, HSPA6, PLA2G2A, PTGIS, JCHAIN, STEAP1

Decreased expression (20):
AREG BAMBI CA12 CCNE2 CLC CPM F2R FABP4 GRB7 GSDME GUCY1A1 HES1 IER3 KIF20A LOX LRRC17 MREG SELENOP TMEM158 WASHC4

Gene set: BRD-K65182930_NVP-AUY922_HS578T_3_h_0.04_um
